# Glycyrrhizic acid_HEC-1-A

Organism: Homo sapiens
Source: Harmonizome dataset Tahoe Therapeutics Tahoe 100M Perturbation Atlas
Set type: drug perturbation
Association: gene-drug perturbation associations by differential expression of gene following drug perturbation
Measurement: gene expression by RNA-seq

Glycyrrhizic acid perturbation in HEC-1-A cell line (Tahoe Therapeutics)

Increased expression (100):
- MT2A (metallothionein 2A)
- HMGA1 (high mobility group AT-hook 1)
- RPL35A (ribosomal protein L35a)
- FTH1 (ferritin heavy chain 1)
- EEF1G (eukaryotic translation elongation factor 1 gamma)
- CCNL1 (cyclin L1)
- LENG8 (leukocyte receptor cluster member 8)
- FNDC3B (fibronectin type III domain containing 3B)
- KRT19 (keratin 19)
- PFN1 (profilin 1)
- FLNA (filamin A)
- PPP1R13L (protein phosphatase 1 regulatory subunit 13 like)
- MAL2 (mal, T cell differentiation protein 2)
- TCERG1 (transcription elongation regulator 1)
- WDR43 (WD repeat domain 43)
- ITGA3 (integrin subunit alpha 3)
- F3 (coagulation factor III, tissue factor)
- S100A4 (S100 calcium binding protein A4)
- BHLHE40 (basic helix-loop-helix family member e40)
- FAM120A (family with sequence similarity 120 member A)
- AGRN (agrin)
- LRRC58 (leucine rich repeat containing 58)
- IARS1 (isoleucyl-tRNA synthetase 1)
- LAMA4 (laminin subunit alpha 4)
- ABTB2 (ankyrin repeat and BTB domain containing 2)
- HSPG2 (heparan sulfate proteoglycan 2)
- ADAMTS9 (ADAM metallopeptidase with thrombospondin type 1 motif 9)
- RAB7A (RAB7A, member RAS oncogene family)
- VKORC1L1 (vitamin K epoxide reductase complex subunit 1L1)
- ITPR3 (inositol 1,4,5-trisphosphate receptor type 3)
- KDM6A (lysine demethylase 6A)
- RBMS3 (RNA binding motif single stranded interacting protein 3)
- SRGAP1 (SLIT-ROBO Rho GTPase activating protein 1)
- RASA2 (RAS p21 protein activator 2)
- FLII (FLII actin remodeling protein)
- JUP (junction plakoglobin)
- MAML2 (mastermind like transcriptional coactivator 2)
- RPN1 (ribophorin I)
- MYADM (myeloid associated differentiation marker)
- ANKRD10 (ankyrin repeat domain 10)
- LGALS1 (galectin 1)
- NDRG1 (N-myc downstream regulated 1)
- RNASEH2A (ribonuclease H2 subunit A)
- GTF2F2 (general transcription factor IIF subunit 2)
- RPS26 (ribosomal protein S26)
- USP3 (ubiquitin specific peptidase 3)
- ADNP (activity dependent neuroprotector homeobox)
- PTBP1 (polypyrimidine tract binding protein 1)
- USP36 (ubiquitin specific peptidase 36)
- PDGFC (platelet derived growth factor C)
- LINGO2 (leucine rich repeat and Ig domain containing 2)
- UBE2E2 (ubiquitin conjugating enzyme E2 E2)
- HMGA2 (high mobility group AT-hook 2)
- BNIP3 (BCL2 interacting protein 3)
- TINAGL1 (tubulointerstitial nephritis antigen like 1)
- SRSF3 (serine and arginine rich splicing factor 3)
- LARP4B (La ribonucleoprotein 4B)
- LAMA5 (laminin subunit alpha 5)
- GOLGA8A (golgin A8 family member A)
- SLCO4A1 (solute carrier organic anion transporter family member 4A1)
- MTCL1 (microtubule crosslinking factor 1)
- MYC (MYC proto-oncogene, bHLH transcription factor)
- MPRIP (myosin phosphatase Rho interacting protein)
- NEK6 (NIMA related kinase 6)
- NAA25 (N-alpha-acetyltransferase 25, NatB auxiliary subunit)
- CMSS1 (cms1 ribosomal small subunit homolog)
- ATN1 (atrophin 1)
- IL1RAPL1 (interleukin 1 receptor accessory protein like 1)
- UBQLN1 (ubiquilin 1)
- NACA (nascent polypeptide associated complex subunit alpha)
- IGF2BP2 (insulin like growth factor 2 mRNA binding protein 2)
- ARID1A (AT-rich interaction domain 1A)
- PSMF1 (proteasome inhibitor subunit 1)
- CDCP1 (CUB domain containing protein 1)
- RPL13A (ribosomal protein L13a)
- ANK2 (ankyrin 2)
- MACROH2A1 (macroH2A.1 histone)
- GORASP2 (golgi reassembly stacking protein 2)
- JAG1 (jagged canonical Notch ligand 1)
- ARL8B (ARF like GTPase 8B)
- DNAJC3 (DnaJ heat shock protein family (Hsp40) member C3)
- ANKRD12 (ankyrin repeat domain 12)
- CNOT1 (CCR4-NOT transcription complex subunit 1)
- RPS6KA2 (ribosomal protein S6 kinase A2)
- PCBP1 (poly(rC) binding protein 1)
- SLC2A1 (solute carrier family 2 member 1)
- KXD1 (KxDL motif containing 1)
- ZMIZ2 (zinc finger MIZ-type containing 2)
- COL18A1 (collagen type XVIII alpha 1 chain)
- ZMIZ1 (zinc finger MIZ-type containing 1)
- TNFRSF10B (TNF receptor superfamily member 10b)
- PLP2 (proteolipid protein 2)
- TIMM23B (translocase of inner mitochondrial membrane 23 homolog B)
- WASF2 (WASP family member 2)
- RHEX (regulator of hemoglobinization and erythroid cell expansion)
- MAT2A (methionine adenosyltransferase 2A)
- ARL4C (ARF like GTPase 4C)
- SFTPA2 (surfactant protein A2)
- SUGCT (succinyl-CoA:glutarate-CoA transferase)
- OGT (O-linked N-acetylglucosamine (GlcNAc) transferase)

Decreased expression (100):
- HSP90AB1 (heat shock protein 90 alpha family class B member 1)
- ASPH (aspartate beta-hydroxylase)
- AHNAK (AHNAK nucleoprotein)
- UBC (ubiquitin C)
- ENO1 (enolase 1)
- HSP90B1 (heat shock protein 90 beta family member 1)
- FTL (ferritin light chain)
- PTMA (prothymosin alpha)
- RPS27A (ribosomal protein S27a)
- APP (amyloid beta precursor protein)
- MYH9 (myosin heavy chain 9)
- TMSB10 (thymosin beta 10)
- NPM1 (nucleophosmin 1)
- ARL6IP1 (ARL6 interacting reticulophagy regulator 1)
- CANX (calnexin)
- SET (SET nuclear proto-oncogene)
- EEF2 (eukaryotic translation elongation factor 2)
- PCBP2 (poly(rC) binding protein 2)
- TXNRD1 (thioredoxin reductase 1)
- TOP2A (DNA topoisomerase II alpha)
- OGA (O-GlcNAcase)
- RPL23 (ribosomal protein L23)
- CTNNA1 (catenin alpha 1)
- HSPA5 (heat shock protein family A (Hsp70) member 5)
- DCBLD2 (discoidin, CUB and LCCL domain containing 2)
- P4HA1 (prolyl 4-hydroxylase subunit alpha 1)
- B2M (beta-2-microglobulin)
- GOLGA4 (golgin A4)
- RPS3 (ribosomal protein S3)
- RPS8 (ribosomal protein S8)
- RPL19 (ribosomal protein L19)
- TPT1 (tumor protein, translationally-controlled 1)
- LDHA (lactate dehydrogenase A)
- KDM3A (lysine demethylase 3A)
- HNRNPU (heterogeneous nuclear ribonucleoprotein U)
- DNAJC5 (DnaJ heat shock protein family (Hsp40) member C5)
- APLP2 (amyloid beta precursor like protein 2)
- PAX8 (paired box 8)
- EIF4A2 (eukaryotic translation initiation factor 4A2)
- TMSB4X (thymosin beta 4 X-linked)
- EZR (ezrin)
- VMP1 (vacuole membrane protein 1)
- TPM4 (tropomyosin 4)
- RPL31 (ribosomal protein L31)
- HNRNPA2B1 (heterogeneous nuclear ribonucleoprotein A2/B1)
- CALM2 (calmodulin 2)
- RPS12 (ribosomal protein S12)
- ITGB8 (integrin subunit beta 8)
- MYL6 (myosin light chain 6)
- YBX1 (Y-box binding protein 1)
- NAP1L1 (nucleosome assembly protein 1 like 1)
- RPS5 (ribosomal protein S5)
- CALR (calreticulin)
- EIF1 (eukaryotic translation initiation factor 1)
- PDIA4 (protein disulfide isomerase family A member 4)
- CSNK1A1 (casein kinase 1 alpha 1)
- SEPTIN7 (septin 7)
- ANP32B (acidic nuclear phosphoprotein 32 family member B)
- ITGB1 (integrin subunit beta 1)
- RPL26 (ribosomal protein L26)
- BPTF (bromodomain PHD finger transcription factor)
- JMJD1C (jumonji domain containing 1C)
- TPM3 (tropomyosin 3)
- XRCC5 (X-ray repair cross complementing 5)
- ATP1B1 (ATPase Na+/K+ transporting subunit beta 1)
- NF1 (neurofibromin 1)
- HDLBP (high density lipoprotein binding protein)
- EIF4A1 (eukaryotic translation initiation factor 4A1)
- MYEOV (myeloma overexpressed)
- EPCAM (epithelial cell adhesion molecule)
- HSP90AA1 (heat shock protein 90 alpha family class A member 1)
- DIAPH1 (diaphanous related formin 1)
- ATAD2 (ATPase family AAA domain containing 2)
- KTN1 (kinectin 1)
- DYNC1H1 (dynein cytoplasmic 1 heavy chain 1)
- PKM (pyruvate kinase M1/2)
- TAF15 (TATA-box binding protein associated factor 15)
- MACROD2 (mono-ADP ribosylhydrolase 2)
- ANLN (anillin, actin binding protein)
- SQSTM1 (sequestosome 1)
- PATJ (PATJ crumbs cell polarity complex component)
- RPL12 (ribosomal protein L12)
- RERE (arginine-glutamic acid dipeptide repeats)
- SPTAN1 (spectrin alpha, non-erythrocytic 1)
- IQGAP1 (IQ motif containing GTPase activating protein 1)
- HNRNPA1 (heterogeneous nuclear ribonucleoprotein A1)
- NUCKS1 (nuclear casein kinase and cyclin dependent kinase substrate 1)
- MACF1 (microtubule actin crosslinking factor 1)
- RPL32 (ribosomal protein L32)
- UBR5 (ubiquitin protein ligase E3 component n-recognin 5)
- IPO7 (importin 7)
- SETD2 (SET domain containing 2, histone lysine methyltransferase)
- SYNE2 (spectrin repeat containing nuclear envelope protein 2)
- KIAA1958 (KIAA1958)
- HNRNPH1 (heterogeneous nuclear ribonucleoprotein H1)
- SPDYA (speedy/RINGO cell cycle regulator family member A)
- RACK1 (receptor for activated C kinase 1)
- RLF (RLF zinc finger)
- MAP4 (microtubule associated protein 4)
- CD2AP (CD2 associated protein)
